Gene list: MGS1211 Murine age8wk gastroc tenotomized d14 v contralateral control GSE25908
Species: Mus musculus
Database: Enrichr library SysMyo Muscle Gene Sets
Study: GSE25908
Set type: genes differentially expressed in disease samples or models against controls
Resource: http://sys-myo.rhcloud.com/

Up-regulated or higher (94):
2810414N06Rik 6430571L13Rik AI464131 Ak3 Amy1 Arhgap20 BC023829 Bmpr1a Bpnt2 Bsg Ccdc6 Cdip1 Cebpg Ces1d Cfap68 Cgrrf1 Clpp Ctsd Dglucy Dhrs7c Dnajc21 Dnajc28 Egln1 Erap1 Fbxo9
Ginm1 Glrx Gm15417 Gpcpd1 Gtf3a H2bc6 H4c8 H4c9 Hr Iars1 Itgb1bp1 Kcnc4 Kcnn1 Lgr4 Lingo3 Lmo4 Lmtk2 Lrg1 Lrig1 Lrrc39 Gck Mapkapk3 Mars1 Mdga1 Metap2
Metrn Mgst3 Mlf1 Mzt2 Narf Nos1 Nt5c3 Ntmt2 Optn Pcca Pcnx1 Pgm2l1 Pias2 Plin4 Popdc2 Ptp4a1 Rab12 Rab7 Reep1 Ric8b Rnf126 Rorc RP24-470M22.10 Rxylt1 Sec61a2
Sim2 Slc38a4 Slc7a2 Slc9d1 Smad3 Smarcd3 Smyd2 Snrpn Sox6os Srf Stab2 Stt3b Tmem37 Tmem52 Trpt1 Unc5a Usp38 Wfdc1 Wfikkn2
